Organism: Rattus norvegicus
Source: Enrichr library DrugMatrix
Set type: genes differentially expressed in rat or human cells and tissues after a compound
Resource: https://ntp.niehs.nih.gov/drugmatrix/

Up-regulated or higher (361):
Abra, Acaa2, Acadl, Acadm, Acads, Acadvl, Acat1, Acot13, Acox1, Actr10, Adora1, Adora3, Adprhl1, Afg3l2, Auh, Aifm1, Akt1, Aldh6a1, Alkbh3, Amfr, Amhr2, Ankmy2, Ankrd10, Ankrd13c, Ap1s2,
Araf, Arcn1, Arl2bp, Arl6ip5, Armc10, Arrdc2, Asb8, Atp1b1, Atp5f1a, Atp5f1c, Atp6v1f, B3galnt1, Bag1, Bag3, Bckdhb, Bfar, Brox, Btbd1, Bud31, Bzw2, C1h11orf58, Cabcoco1, Cav1, Cav3, Ccdc141,
Ccdc47, Ccdc80, Ccl5, Ccz1, Cdadc1, Cdc50a, Cdc5l, Cdkn1a, Cdv3l1, Cept1, Cfap20, Chchd3, Chmp5, Ciao2b, Cisd1, Cisd3, Clk4, Cnn3, Cnot10, Commd8, Cops2, Cops4, Cops6, Coq3, Cox10,
Cox5a, Cox6a2, Cox8b, Cpt1b, Cs, Csrp3, Ctla2a, Ctnnal1, Ctsf, Ctsh, Cycs, Cyp4b1, Dab2ip, Dcn, Ddc, Depp1, Dlat, Dnaja2, Dnajc8, Dnpep, Dusp11, Dusp3, Dync1i2, Ece1, Eef1b2,
Efr3a, Eif4e, Eif4g2, Eif5, Eln, Emc2, Enc1, Ergic1, Fabp4, Fahd2a, Fam111a, Fam162a, Fam76a, Fbxo11, Fgl2, Fitm1, Fkbp5, Fth1, Fundc1, G3bp2, Gbe1, Glod5, Glul, Golga7, Gpc1,
Gpihbp1, Gspt1, Gstp1, Hadh, Herpud1, Hhatl, HIAT1, Hmga2, Hmgb1, Hmgn1, Hnrnpk, Hprt1, Hspb7, Htra3, Hypk, Id1, Ifngr1, Ifrd1, Ing4, Inpp5a, Ints14, Ivd, Ivns1abp, Kat2b, Kcnt1,
Kdelr2, Khdc4, Klc1, Lamp1, Ldaf1, Ldha, Ldhb, Lgals3, Lmcd1, LOC100910558, LOC494529, LOC690109, Ltap1, Mamdc2, Mat2b, Mccc1, Mdh1, Mdh2, Memo1, Mfn2, Mgp, Mier1, Mob4, Mrfap1, Mrpl27,
Mrpl43, Mrpl53, Mrps23, Mrps27, Mrps33, Mrps35, Msl3, Mtarc2, Mtx2, Mxd4, Mybpc3, Ndfip1, Ndufb11, Ndufb5, Ndufb7, Ndufs2, Ndufs6, Ndufv2, Nedd8, Nek7, Neurl2, Nexn, Nfkb1, Nlgn2, Nme2,
Nmnat1, Nnt, Nomo1, Nop53, Nudt7, Oas1k, Pacc1, Pacsin2, Park7, Pcbp1, Pde4dip, Pdk2, Pdk4, Pdlim1, Pdlim3, Pdp1, Pecr, Penk, Per1, Perp, Pfdn2, Pgap6, Phb2, Phldb1, Pitpnb,
Pitrm1, Plaat3, Plcg1, Plpbp, Pmpca, Pnpla2, Poglut3, Ppfibp1, Ppp1cb, Ppp1r3c, Ppp2ca, Prkar1a, Prpf6, Psma2, Psma5, Psma6, Psmc1, Psmd2, Ptcd3, Ptgr1, Ptgr2, Ptp4a3, Ptpn11, Pttg1ip, Pxmp4,
Pyroxd2, Qki, Rab6a, Rack1, Rapgef5, Rbbp7, Rbis, Rbm18, Rbm39, Resf1, Retreg1, Rhoa, Rmnd5a, Rnase4, Rnf10, Rnf130, Rpl12, Rpl23, Rpl29, Rpl32, Rps11, Rps17, Rps19, Rps20, Rps3a,
Rps6, Rps8, Rsl1d1, Rtn1, Rufy1, Rxrg, Sc5d, Scn7a, Sdcbp, Sdhb, Selenof, Selenoh, Septin9, Serf2, Sesn1, Sf3b3, Slc25a4, Slc30a9, Slc4a1ap, Slco2b1, Sln, Slpi, Smim3, Smpd1, Snx33,
Snx5, Sod1, Sod2, Sorbs1, Sparc, Sparcl1, Spink8, Spsb1, St3gal6, Stard7, Stat3, Stt3b, Sub1, Sult1a1, Sypl1, Tacr1, Tbca, Tceal8, Tceal9, Tcp1, Tcp11l2, Tfam, Tgoln2, Timm10, Tm9sf2,
Tmed2, Tmem11, Tmem134, Tmem204, Tmem252, Tmem38a, Tmem50a, Tmem65, Tob2, Tpm1, Trap1, Trappc13, Trim35, Tsc22d1, Tsc22d3, Tspan12, Tspan3, Txlnb, Txndc12, Txnip, Uba2, Ube2j2, Ubl3, Ugp2, Use1,
Usp14, Vdac2, Vdac3, Vim, Wbp1l, Wdr13, Xpo7, Ybx1, Ywhah, Zfand6, Zfp330

Down-regulated or lower (239):
Acad8, Acsl1, Acta1, Acta2, Adamtsl4, Ak3, Alas1, Alas2, Alox15, Alpk3, Anxa5, Apln, Arhgef7, Arid2, Asic3, Atp5f1d, Atp5mc1, Atp5mc2, Atp5mc3, Atp5mf, Atp5pb, Atp5po, Atp6v1c1, Banf1, Bmal1,
Bola3, Brd2, Bsg, Btg2, C1qa, C20h6orf136, Ca14, Casq1, Cavin1, Cavin2, Cavin3, Ccng1, Cdc42, Cdh13, Cfl1, Chd4, Chpt1, Cidea, Ckm, Coa5, Col4a1, Col4a5, Col5a1, Col6a1, Copz1,
Cpd, Crat, Cryab, Csde1, Csrp1, Ctdsp1, Cuta, Cxxc5, Daam1, Ddx6, Degs1, Dennd5a, Dhrs7c, Dlc1, Doc2g, Dynll1, Eci3, Eef2, Efnb3, Egln3, Ehd4, Emc10, Fech, Fh, Fhl2,
Flna, G0s2, Gatad2b, Gda, Gja1, Gnb1, Golga4, H2az2, Hacd1, Hacd2, Hand1, Hcfc1r1, Higd2a, Hip1, Hspb6, Ibsp, Idh3g, Il2rg, Immt, Iqsec2, Irx4, Isg20l1, Itm2c, Kcnk3, Kdelr1,
Klf9, Kmt5c, Lamtor1, Ldb3, Lman1, LOC100125365, LOC682217, Lrpprc, Lynx1, Lypla1, Macrod1, Macroh2a1, Mag, Map1a, Marcksl1, Mef2a, Miga2, Mims1, Mrpl11, Mrpl17, Mrps16, Mrps18b, Mrps24, Mrps30, Mrps5,
Msrb1, Myadm, Myadml2, Myl3, Mylk3, Ndufa3, Ndufb10, Ndufs7, Nedd4, Niban2, Nptn, Nrep, Oxa1l, P4ha2, P4hb, Pabir1, Pacsin3, Pcmtd2, Pcsk6, Pdia3, Pdk1, Pgam1, Pgk1, Phlda1, Phospho1,
Pkdcc, Pla2g5, Plpp3, Plxnd1, Pmm2, Popdc1, Popdc2, Ppa1, Ppif, Ppm1a, Ppp1r18, Ppp1r9b, Ppp2r1b, Prc1, Prdx2, Prph, Psma1, Psmb4, Psmc4, Psmd11, Psmd3, Psme1, Pts, Puf60, Rab11b,
Rab3a, Rai14, Rarres2, Rasl10b, Rcan2, Retsat, RGD1561181, Rhoc, Rnpep, Rpl10, Rpl10a, Rpl39, Rpl6, Rps15, Rrad, Rtl8a, S100a1, Sdhd, Septin2, Septin4, Sert1, Sgcb, Sh3bgr, Shank3, Slc25a3,
Slc2a4, Slc38a2, Slc48a1, Slc4a3, Slc7a9, Smad5, Snapin, Sorbs2, Srsf5, Tagln, Tagln2, Tcf4, Tie1, Timm17a, Tjap1, Tjp1, Tmcc2, Tmem141, Tmem256, Tmem41a, Tmem50b, Tns1, Tpm4, Tpt1, Trak2,
Trim28, Trim72, Tsc22d4, Tuba1b, Tubb4b, Ucp2, Uqcrc2, Uqcrh, Urod, Usp47, Vps29, Xirp1, Zeb1, Zfp36l1

Gene list: Diphenidol-300 mg/kg in Water-Rat-Heart-3d
